BRD-K07627743
Homo sapiens, Harmonizome dataset LINCS L1000 CMAP Chemical Perturbation Consensus Signatures

Set type: small molecule perturbation
Association: gene-small molecule associations by differential expression of gene following small molecule perturbation
Measurement: gene expression by L1000 assay

Increased expression (3):
- PSME1 (proteasome activator subunit 1)
- KCNA2 (potassium voltage-gated channel subfamily A member 2)
- RIPK1 (receptor interacting serine/threonine kinase 1)

Decreased expression (3):
GAPDH, CCL15, SPATA31F2P
